Set: AE-18-ZM98_0.01uM
Species: Homo sapiens
Database: Harmonizome dataset NIBR DRUG-seq U2OS MoA Box Gene Expression Profiles
Description: Dose=0.01uM, (4-(3,4-difluorophenyl)piperazin-1-yl)((4S,4aS,8aR)-2-((S)-3-(6-methoxypyridin-3-yl)-2-methylpropyl)decahydroisoquinolin-4-yl)methanone fumarate, Somatostatin srif1C (sst3) Antagonists targeting SSTR3 (Novartis, 9871544)
Link: https://pubchem.ncbi.nlm.nih.gov/compound/9871544
Set type: drug perturbation
Association: gene-drug perturbation associations by differential expression of gene following drug perturbation
Measurement: gene expression by RNA-seq

Increased expression (41):
RPS14, VPS28, S100A2, SCAND1, COX6B1, TIMP1, RPL18, LGALS1, ATOX1, COX8A, FES, NAA38, CCNI, GAPDH, TMEM9, S100A9, RPS15, C12orf57, IMPDH2, PHPT1, PYCR1, TRAP1, KRT17, MZT2B, MZT2A,
BLVRB, COX5B, UBC, HIGD2A, ROMO1, ELOB, OST4, HSD17B10, MRPL54, NUDT22, MRPL13, RPL18A, UQCR11, RABAC1, GUK1, PAFAH1B3

Decreased expression (12):
- LRRC37B (leucine rich repeat containing 37B)
- RPP30 (ribonuclease P/MRP subunit p30)
- CLOCK (clock circadian regulator)
- SGO1 (shugoshin 1)
- EXOSC8 (exosome component 8)
- ZCCHC17 (zinc finger CCHC-type containing 17)
- OAT (ornithine aminotransferase)
- APPL2 (adaptor protein, phosphotyrosine interacting with PH domain and leucine zipper 2)
- VAMP7 (vesicle associated membrane protein 7)
- RRM2 (ribonucleotide reductase regulatory subunit M2)
- HSPA14 (heat shock protein family A (Hsp70) member 14)
- MFN2 (mitofusin 2)
